Organism: Homo sapiens
Source: Enrichr library LINCS L1000 Chem Pert
Set type: genes differentially expressed after treatment with a drug or compound
Resource: https://clue.io/

Up-regulated or higher (81):
AASS ABAT ABCA1 AICDA ALDOB AMT AMZ2 ANKRD12 APBB2 ARAP2 ARHGAP25 ATRX AURKA B3GALT1 BIN1 BMP8A BNC2 C11ORF48 CASP6 CCR9 CD47 CD81 CD93 CDC40 CDHR1
CDKN2A CES1P1 CHD3 CLDN7 CLN3 CREB1 DEXI DICER1 DKFZP434A062 DRD1 DSP DTL ELK4 EP300 ERAP1 ERGIC3 ERLIN1 FH GATA3 GBE1 H3C12 HS3ST3A1 HSP90B1 HSPH1 IFT122
IGHM KANSL1L KBTBD11 KCND3 KLHL21 LOC100170939 LOC389906 LOXL1 LYRM1 MAP2K4 MBNL2 MELK METTL4 MISP NMT1 NOC2L PCCB PDGFRA PGAM1 PTK2B PTN RPAP1 SH3BP5 SYNGR3 TAFAZZIN
TCEA2 TMEM258 USP14 UTP25 WASHC3 ZNF586

Down-regulated or lower (47):
- ASS1 (argininosuccinate synthase 1)
- IL22RA1 (interleukin 22 receptor subunit alpha 1)
- BRD3OS (BRD3 opposite strand)
- SNTB2 (syntrophin beta 2)
- DHX38 (DEAH-box helicase 38)
- YRDC (yrdC N6-threonylcarbamoyltransferase domain containing)
- SEC61A2 (SEC61 translocon subunit alpha 2)
- AP3S2 (adaptor related protein complex 3 subunit sigma 2)
- CCDC91 (coiled-coil domain containing 91)
- DDX47 (DEAD-box helicase 47)
- RECK (reversion inducing cysteine rich protein with kazal motifs)
- NRCAM (neuronal cell adhesion molecule)
- CCNC (cyclin C)
- BIRC3 (baculoviral IAP repeat containing 3)
- PRKCI (protein kinase C iota)
- ALPG (alkaline phosphatase, germ cell)
- SHTN1 (shootin 1)
- TP53BP1 (tumor protein p53 binding protein 1)
- ANO10 (anoctamin 10)
- DHDDS (dehydrodolichyl diphosphate synthase subunit)
- ANAPC5 (anaphase promoting complex subunit 5)
- ALMS1 (ALMS1 centrosome and basal body associated protein)
- PHC1 (polyhomeotic homolog 1)
- NUS1P3 (NUS1 pseudogene 3)
- CYLD (CYLD lysine 63 deubiquitinase)
- LPCAT4 (lysophosphatidylcholine acyltransferase 4)
- ITGB5 (integrin subunit beta 5)
- KLK13 (kallikrein related peptidase 13)
- CDC42 (cell division cycle 42)
- GM2A (ganglioside GM2 activator)
- DNTTIP2 (deoxynucleotidyltransferase terminal interacting protein 2)
- GSTZ1 (glutathione S-transferase zeta 1)
- COL6A1 (collagen type VI alpha 1 chain)
- EIF4B (eukaryotic translation initiation factor 4B)
- OAZ2 (ornithine decarboxylase antizyme 2)
- TMEM109 (transmembrane protein 109)
- CNOT8 (CCR4-NOT transcription complex subunit 8)
- DNASE2 (deoxyribonuclease 2, lysosomal)
- AAK1 (AP2 associated kinase 1)
- KIFBP (kinesin family binding protein)
- PRDM16 (PR/SET domain 16)
- CD24 (CD24 molecule)
- KRT10 (keratin 10)
- RRN3 (RNA polymerase I transcription factor RRN3)
- IL17RC (interleukin 17 receptor C)
- AKAP13 (A-kinase anchoring protein 13)
- CHD7 (chromodomain helicase DNA binding protein 7)

Gene set: CPC009 MCF7 6H-BRD-K42489623-10.0
